# CB-72-CP81_0.01uM

Organism: Homo sapiens
Source: Harmonizome dataset NIBR DRUG-seq U2OS MoA Box Gene Expression Profiles
Set type: drug perturbation
Association: gene-drug perturbation associations by differential expression of gene following drug perturbation
Measurement: gene expression by RNA-seq

Dose=0.01uM (Novartis)

Increased expression (7):
CPNE9, PGP, GNAS, TNNT1, NDUFS5, COX7C, FBL

Decreased expression (2):
- GNS (glucosamine (N-acetyl)-6-sulfatase)
- ATP1A4 (ATPase Na+/K+ transporting subunit alpha 4)
